BA-74-WG29_0.1uM
Homo sapiens, Harmonizome dataset NIBR DRUG-seq U2OS MoA Box Gene Expression Profiles

Dose=0.1uM, Dantrolene, Ryanodine 2 receptor antagonist;Ryanodine 1 receptor antagonist targeting RGS4, RYR1, RYR2 (Novartis, 6914273)

Link: https://pubchem.ncbi.nlm.nih.gov/compound/6914273
Set type: drug perturbation
Association: gene-drug perturbation associations by differential expression of gene following drug perturbation
Measurement: gene expression by RNA-seq

Increased expression (136):
- RPS15 (ribosomal protein S15)
- COX8A (cytochrome c oxidase subunit 8A)
- RPL37A (ribosomal protein L37a)
- FAU (FAU ubiquitin like and ribosomal protein S30 fusion)
- OLFML3 (olfactomedin like 3)
- FTL (ferritin light chain)
- RPS27 (ribosomal protein S27)
- NDUFB10 (NADH:ubiquinone oxidoreductase subunit B10)
- NDUFA11 (NADH:ubiquinone oxidoreductase subunit A11)
- NDUFA3 (NADH:ubiquinone oxidoreductase subunit A3)
- GSTP1 (glutathione S-transferase pi 1)
- RPL28 (ribosomal protein L28)
- COX6B1 (cytochrome c oxidase subunit 6B1)
- UQCR11 (ubiquinol-cytochrome c reductase, complex III subunit XI)
- LGALS1 (galectin 1)
- MLF2 (myeloid leukemia factor 2)
- COX5B (cytochrome c oxidase subunit 5B)
- MZT2B (mitotic spindle organizing protein 2B)
- S100A6 (S100 calcium binding protein A6)
- POLR2L (RNA polymerase II, I and III subunit L)
- RPL18A (ribosomal protein L18a)
- PSMB6 (proteasome 20S subunit beta 6)
- RPL18 (ribosomal protein L18)
- RPLP2 (ribosomal protein lateral stalk subunit P2)
- RPS14 (ribosomal protein S14)
- UBC (ubiquitin C)
- RPS19 (ribosomal protein S19)
- MYL12B (myosin light chain 12B)
- RPSA (ribosomal protein SA)
- APEH (acylaminoacyl-peptide hydrolase)
- NAA38 (N-alpha-acetyltransferase 38, NatC auxiliary subunit)
- TMEM9 (transmembrane protein 9)
- NF2 (NF2, moesin-ezrin-radixin like (MERLIN) tumor suppressor)
- C19orf33 (chromosome 19 open reading frame 33)
- BLVRB (biliverdin reductase B)
- RPL35A (ribosomal protein L35a)
- SSR4 (signal sequence receptor subunit 4)
- GADD45GIP1 (GADD45G interacting protein 1)
- PHPT1 (phosphohistidine phosphatase 1)
- S100A2 (S100 calcium binding protein A2)
- TMEM109 (transmembrane protein 109)
- GUK1 (guanylate kinase 1)
- TIMM17B (translocase of inner mitochondrial membrane 17B)
- SELENOW (selenoprotein W)
- C12orf57 (chromosome 12 open reading frame 57)
- SNRPB (small nuclear ribonucleoprotein polypeptides B and B1)
- AXL (AXL receptor tyrosine kinase)
- SNRPD2 (small nuclear ribonucleoprotein D2 polypeptide)
- PSMB3 (proteasome 20S subunit beta 3)
- ECI1 (enoyl-CoA delta isomerase 1)
- FAAP20 (FA core complex associated protein 20)
- NDUFA13 (NADH:ubiquinone oxidoreductase subunit A13)
- HSD17B10 (hydroxysteroid 17-beta dehydrogenase 10)
- DTYMK (deoxythymidylate kinase)
- TIMM13 (translocase of inner mitochondrial membrane 13)
- S100A9 (S100 calcium binding protein A9)
- MT1E (metallothionein 1E)
- POLR2E (RNA polymerase II, I and III subunit E)
- A1BG (alpha-1-B glycoprotein)
- ELOB (elongin B)
- UBA52 (ubiquitin A-52 residue ribosomal protein fusion product 1)
- NDUFA9 (NADH:ubiquinone oxidoreductase subunit A9)
- ZNRD2 (zinc ribbon domain containing 2)
- TMEM214 (transmembrane protein 214)
- UQCR10 (ubiquinol-cytochrome c reductase, complex III subunit X)
- OST4 (oligosaccharyltransferase complex subunit 4, non-catalytic)
- OAZ1 (ornithine decarboxylase antizyme 1)
- CCNB1 (cyclin B1)
- FES (FES proto-oncogene, tyrosine kinase)
- LAMTOR4 (late endosomal/lysosomal adaptor, MAPK and MTOR activator 4)
- TBCB (tubulin folding cofactor B)
- SSNA1 (SS nuclear autoantigen 1)
- DNPH1 (2'-deoxynucleoside 5'-phosphate N-hydrolase 1)
- COMMD4 (COMM domain containing 4)
- FKBP2 (FKBP prolyl isomerase 2)
- MAP7D1 (MAP7 domain containing 1)
- POLR2I (RNA polymerase II subunit I)
- NDUFB7 (NADH:ubiquinone oxidoreductase subunit B7)
- MICOS13 (mitochondrial contact site and cristae organizing system subunit 13)
- METRN (meteorin, glial cell differentiation regulator)
- UNC13D (unc-13 homolog D)
- PNKD (PNKD metallo-beta-lactamase domain containing)
- PTRHD1 (peptidyl-tRNA hydrolase domain containing 1)
- HMGA1 (high mobility group AT-hook 1)
- CALR (calreticulin)
- PAFAH1B3 (platelet activating factor acetylhydrolase 1b catalytic subunit 3)
- RPS9 (ribosomal protein S9)
- NHP2 (NHP2 ribonucleoprotein)
- RPL41 (ribosomal protein L41)
- PDGFRB (platelet derived growth factor receptor beta)
- SNRNP200 (small nuclear ribonucleoprotein U5 subunit 200)
- SCAND1 (SCAN domain containing 1)
- SF3B5 (splicing factor 3b subunit 5)
- TMEM160 (transmembrane protein 160)
- TMEM256 (transmembrane protein 256)
- MTFP1 (mitochondrial fission process 1)
- SHISA5 (shisa family member 5)
- SNX8 (sorting nexin 8)
- MRPL52 (mitochondrial ribosomal protein L52)
- LAMTOR1 (late endosomal/lysosomal adaptor, MAPK and MTOR activator 1)
- RPS3 (ribosomal protein S3)
- KCNMA1 (potassium calcium-activated channel subfamily M alpha 1)
- RPL38 (ribosomal protein L38)
- PTGES2 (prostaglandin E synthase 2)
- NDUFV3 (NADH:ubiquinone oxidoreductase subunit V3)
- NDUFS7 (NADH:ubiquinone oxidoreductase core subunit S7)
- MZT2A (mitotic spindle organizing protein 2A)
- SEC61A1 (SEC61 translocon subunit alpha 1)
- PTOV1 (PTOV1 extended AT-hook containing adaptor protein)
- RPS6KB2 (ribosomal protein S6 kinase B2)
- TMEM258 (transmembrane protein 258)
- MYDGF (myeloid derived growth factor)
- DOK7 (docking protein 7)
- STMP1 (short transmembrane mitochondrial protein 1)
- EIF5AL1 (eukaryotic translation initiation factor 5A like 1)
- ATP6V0B (ATPase H+ transporting V0 subunit b)
- NEDD8 (NEDD8 ubiquitin like modifier)
- RPL15 (ribosomal protein L15)
- MRPL41 (mitochondrial ribosomal protein L41)
- ANKS3 (ankyrin repeat and sterile alpha motif domain containing 3)
- SLC35A4 (solute carrier family 35 member A4)
- P4HB (prolyl 4-hydroxylase subunit beta)
- MVP (major vault protein)
- RNF181 (ring finger protein 181)
- TBC1D22A (TBC1 domain family member 22A)
- RBM38 (RNA binding motif protein 38)
- POLR2F (RNA polymerase II, I and III subunit F)
- POLR2C (RNA polymerase II subunit C)
- CCND3 (cyclin D3)
- BCL7C (BAF chromatin remodeling complex subunit BCL7C)
- RPS5 (ribosomal protein S5)
- PEX14 (peroxisomal biogenesis factor 14)
- CTSA (cathepsin A)
- ZNHIT1 (zinc finger HIT-type containing 1)
- ELOVL1 (ELOVL fatty acid elongase 1)
- MICALL1 (MICAL like 1)

Decreased expression (58):
- RPL11 (ribosomal protein L11)
- JDP2 (Jun dimerization protein 2)
- NFKBIA (NFKB inhibitor alpha)
- MCM3 (minichromosome maintenance complex component 3)
- RRM2 (ribonucleotide reductase regulatory subunit M2)
- MYL6 (myosin light chain 6)
- EEF1A1 (eukaryotic translation elongation factor 1 alpha 1)
- PPM1G (protein phosphatase, Mg2+/Mn2+ dependent 1G)
- LRRC37B (leucine rich repeat containing 37B)
- HNRNPAB (heterogeneous nuclear ribonucleoprotein A/B)
- COTL1 (coactosin like F-actin binding protein 1)
- RPS4X (ribosomal protein S4 X-linked)
- PRAME (PRAME nuclear receptor transcriptional regulator)
- RPL3 (ribosomal protein L3)
- YBX1 (Y-box binding protein 1)
- PFDN1 (prefoldin subunit 1)
- PABPC4 (poly(A) binding protein cytoplasmic 4)
- CMTM3 (CKLF like MARVEL transmembrane domain containing 3)
- ACTG1 (actin gamma 1)
- MAGED1 (MAGE family member D1)
- KIF5B (kinesin family member 5B)
- DHRS2 (dehydrogenase/reductase 2)
- HNRNPA2B1 (heterogeneous nuclear ribonucleoprotein A2/B1)
- TARDBP (TAR DNA binding protein)
- MAGEA4 (MAGE family member A4)
- EIF1 (eukaryotic translation initiation factor 1)
- RBM3 (RNA binding motif protein 3)
- HNRNPD (heterogeneous nuclear ribonucleoprotein D)
- PDIA6 (protein disulfide isomerase family A member 6)
- DDB2 (damage specific DNA binding protein 2)
- VIM (vimentin)
- FHL2 (four and a half LIM domains 2)
- RAB43 (RAB43, member RAS oncogene family)
- ZNF740 (zinc finger protein 740)
- HNRNPA1 (heterogeneous nuclear ribonucleoprotein A1)
- RBFOX2 (RNA binding fox-1 homolog 2)
- DNMT1 (DNA methyltransferase 1)
- RPL4 (ribosomal protein L4)
- ANP32E (acidic nuclear phosphoprotein 32 family member E)
- TPT1 (tumor protein, translationally-controlled 1)
- RXYLT1 (ribitol xylosyltransferase 1)
- PTMA (prothymosin alpha)
- PKM (pyruvate kinase M1/2)
- DNAJC11 (DnaJ heat shock protein family (Hsp40) member C11)
- PGK1 (phosphoglycerate kinase 1)
- SF3B6 (splicing factor 3b subunit 6)
- SPG21 (SPG21 abhydrolase domain containing, maspardin)
- YBX3 (Y-box binding protein 3)
- EWSR1 (EWS RNA binding protein 1)
- FSTL1 (follistatin like 1)
- MMP2 (matrix metallopeptidase 2)
- FTH1 (ferritin heavy chain 1)
- RBPJ (recombination signal binding protein for immunoglobulin kappa J region)
- COL1A1 (collagen type I alpha 1 chain)
- RNF34 (ring finger protein 34)
- ATP6V0C (ATPase H+ transporting V0 subunit c)
- LMCD1 (LIM and cysteine rich domains 1)
- VPS72 (vacuolar protein sorting 72 homolog)
